Organism: Rattus norvegicus
Source: Enrichr library TG GATES 2020
Set type: genes differentially expressed in rat or human cells and tissues after a compound
Resource: https://toxico.nibiohn.go.jp/english/

Genes (1757):
4933427D14Rikl, Aaas, Aacs, Aadac, Aadat, Aamdc, Aass, Abat, Abca8, Abca8a, Abcb11, Abcb1a, Abcb9, Abcc1, Abcc2, Abcc3, Abcc5, Abcc6, Abcd1, Abcg5, Abcg8, Abhd1, Abhd14a, Abhd14b, Abhd15,
Abhd2, Abhd5, Ablim1, Ablim3, Abracl, Abtb3, Acaca, Acacb, Acadm, Acadsb, Acat1, Acat2, Dap, Ackr3, Acly, Acot2, Acot9, Acox2, Acsbg1, Acsf2, Acsl1, Acsl3, Acsl5, Acsm1, Acsm3,
Acss2, Actn1, Actn3, Actr1b, Actr2, Actr2-ps1, Acyp2, Adam10, Adck5, Adgre1, Adgrg2, Adgrv1, Adh1c, Adh4, Adh7, Adhfe1, Adi1, Adipor2, Adora1, Adora2b, Adra1b, Adss1, Afg1l, Afm, Afmid,
Agmo, Ago2, Agpat3, Agrn, Agtpbp1, Agtr1a, Agtrap, Ahctf1, Ahcy, Ahsp, Aida, Aig1, Ajuba, Ak1, Akap5, Akap7, Akap8, Akr1b15, Akr1c19, Akr1c3, Akr1c3l1, Akr7a3, Aktip, Alad, Alas2,
Albfm1, Aldh1b1, Aldh1l1, Aldh4a1, Aldh5a1, Aldh6a1, Aldh7a1, Aldoa, Alg9, Alox15, Aloxe3, Alpl, Amacr, Amdhd2, Amotl2, Amy1, Anapc2, Ang, Angptl3, Angptl6, Ankfy1, Ankh, Ano7, Anxa2, Anxa4,
Anxa5, Anxa6, Anxa7, Dao, Aopep, Aox1, Ap1s1, Ap1s2, Ap2a2, Ap3m1, Ap3s2, Apmap, Apoa2, Apoa4, Apom, Apon, App, Aprt, Aqp1, Aqp9, Arf3, Arfgap1, Arhgap42, Arhgdia, Arhgdib,
Arhgef28, Arhgef37, Arl6, Arl6ip4, Arl6ip5, Arpc1a, Arpc1b, Arpc2, Arpc3, Arpc5, Arpin, Arpp19, Arrdc4, Asah1, Asb1, Asgr2, Asl, Asns, Aspa, Aspdh, Aspg, Asph, Asrgl1, Atad2, Atg10,
Atosa, Atp2b2, Atp5if1, Atp6v0a1, Atp6v1d, Atrn, Atxn10, Atxn1l, Avpr1a, Azgp1, B3galnt1, B3glct, B4galt5, Baat, Babam1, Babam2, Bahcc1, Baiap2, Basp1, Bbc3, Bbox1, Bcar1, Bcat1, Bckdha, Bckdhb,
BCL2A1A, Bcl6b, Bco1, Bdh1, Bean1, Bex3, Bex4, Bfar, Bhlhe40, Bkgd, Bmerb1, Bmf, Bola2, Borcs7, Bpgm, Bphl, Brcc3-ps7, Bspry, Btbd9, Btg2, Btg3, C10h16orf90, C1h19orf33, C2cd2, C2cd2l,
C5ar1, C7h22orf23, C8h11orf52, C8h11orf65, C8h15orf61, Ca14, Ca2, Ca3, Ca5a, Cab39l, Cables1, Cadm1, Calml4, Calr3, Calu, Camkmt, Cap1, Capg, Capn2, Caprin1, Caprin2, Card10, Card19, Cars2, Casp1,
Casp6, Cast, Castor2, Cav2, Cavin3, CBM2, Ccdc124, Ccdc17, Ccdc6, Ccdc68, Ccdc80, Ccl21, Ccl24, Ccl26, Ccl3, Ccnb1, Ccnb2, Ccnd1, Ccnf, Ccng1, Ccng2, Ccser2, Cct2, Cct5, Cct6a,
Cct7, Cct8, Cd14, Cd276, Cd300a, Cd300c2, Cd38, Cd44, Cd47, Cd5l, Cd63, Cd83, Cd9, Cd93, Cd99, Cdc25b, Cdc42ep5, Cdca3, Cdca5l1, Cdh11, Cdh17, Cdh2, Cdip1, Cdipt, Cdkl2,
Cdkn1c, Cdkn2c, Cdkn2d, Cdo1, Cdt1, Ceacam1, Cebpd, Cebpz, Cela1, Cemip, Cenpf, Cenpk, Cenpm, Cep15, Ces1d, Ces1e, Cetn2, Cfd, Cfhr4, Cgn, Cgref1, Ch25h, Chac2, Chchd6, Chd3,
Chdh, Chek2, Chmp2a, Chn2, Chordc1, Chrd, Chrnb1, Chsy1, Chtf18, Churc1, Ciao2b, Cidea, Cidec, Cisd2, Cited2, Ckap4, Cklf, Cks2, Clcn6, Clec12a, Clec2d2l2, Clec4a3, Clec4f, Clec7a, Clic1,
Cln6, Clock, Colq, Clpx, Clu, Clybl, Cmbl, Cmpk2, Cnih4, Cnot4, Cnot6l, Cnpl, Coa3, Coa5, Col12a1, Col4a1, Col5a2, Commd4, Comtd1, Copg1, Cops7a, Coq10a, Coq8a, Coro1a, Cotl1,
Cpa3, Cpap, Cpb2, Cpt1a, Cr1l, Creb3, Creg1, Crem, Crip1, Cry2, Cryab, Crybb3, Crybg2, Csad, Csrp1, Csrp2, Cst3, Cst7, Cstb, Cstf3, Cstpp1, Ctdspl, Ctf1, Cth, Ctnna3,
Ctps2, Ctsb-ps, Ctsc, Ctsl, Cttn, Cttnbp2nl, Cutal, Cxadr, Cxcl1, Cxcl10, Cxcl12, Cxcl14, Cxcl16, Cxcl9, Cxxc1, Cyb561, Cyb5a, Cyb5b, Cyb5r4, Cyba, Cyfip2, Cygb, Cyp17a1, Cyp1a2, Cyp20a1,
Cyp26a1, Cyp27a1, Cyp2a1, Cyp2a2, Cyp2b3, Cyp2c13, Cyp2c23, Cyp2d3, Cyp2d4, Cyp2e1, Cyp2j10, Cyp2j3, Cyp2t1, Cyp39a1, Cyp3a18, Cyp4a1, Cyp4f1, Cyp4f4, Cyp4f6, Cyp51, Cyrib, Cystm1, Dab1, Daglb, Dbndd2,
Dcakd, Dcn, Dctpp1, Dcxr, Ddb1, Ddc, Ddhd1, Ddx39a, Decr2, Defa5, Defb1, Depdc1, Dhcr7, Dhrs13, Dhrs3, Dhrs7, Dhrs7b, Dhtkd1, Dhx37, Dhx58, Diablo, Dio1, Dmpk, Dnajb5, Dnajc10,
Dnase1l3, Dnase2b, Dnlz, Dnpep, Dnph1, Dock6, Dpcd, Dph3, Dpt, Dpyd, Dpys, Dpysl2, Dram1, Dsg2, Dspp, Dstl1, Dtd1, Dtl, Dtymk, Dusp22, Dut, DYNLT1A, Dynlt2b, Dyrk2, Ebna1bp2,
Echdc1, Eci1, Eci3, Ect2, Edem2, Edf1, Ednrb, Eef1b2, Eef1d, Eef1g, Eeig2, Eepd1, Efemp2, Efna5, Egr1, Ehd3, Lbp, Ehhadh, Eif1ax, Eif2ak2, Eif2d, Eif3f, Eif3g, Eif3i, Eif3k, Eif3m,
Eif4ebp1, Eif5a, Elapor1, Elovl5, Elovl6, Eml1, Eml4, Emp1, Emp3, Enc1, ENO1B, Enpp2, Enpp3, Eogt, Epb42, Epcam, Epm2aip1, Erg28, Eri2, Esm1, Esr1, Etfb, Etfrf1, Ethe1, Etnk1,
Etv1, Evi2b, Exoc3l2, Extl1, Ezr, F11r, Faap20, Fabp1, Fabp12, Fabp2, Fabp4, Fabp7, Fads1, Fads2, Fads3, Fah, Fahd1, Fahd2a, Fam114a1, Fam117b, Fam167b, Fam216a, Fam222a, Fam234a, Fam3c,
Fan1, Farp1, Fasn, Fastk, Fbln5, Fbp1, Fbxo21, Fbxo6, Fbxo9, Fbxw17, Fbxw9, Fcer1g, Fcgr3a, Fcna, Fcnb, Fdft1, Fdps, Fdxr, Fer, Fgfr2, Fgr, Fhl2, Fibp, Filip1l, Fitm2,
Fkbp11, Fkbp1a, Fkbp5, Flii, Flna, Flot2, Flvcr2, Flywch2, Fmo1, Fmo3, Fmo4, Fn3k, Fntb, Foxh1, Frat2, Ftcd, Fubp1, Fxr1, Fxyd1, Fxyd2, Fxyd5, G6pc3, Gadl1, Galc, Galk1,
Galnt2, Gamt, Gas2l1, Gas5, Gask1b, Gatd3a, Gbp2, Gbp7, Gca, Gcdh, Gch1, Gchfr, Gck, Gckr, Gclc, Gcsh, Gde1, Gemin8, Get1, Gfra1, Gfus, Ggct, Ghrl, Gid4, Gimap4,
Gipc1, Gjb1, Glcci1, Glod4, Glrx3, Gls, Gls2, Glt8d1, Glyat, GM13377, GM28035, GM38431, GM4961, GM9833, Gmfb, Gmnn, Gnai2, Gnai3, Gnb1, Gne, Gng12, Gnl1, Gnmt, Golt1b, Gosr2, Got1,
Gpam, Gpatch4, Gpcpd1, Gpld1, Gpnmb, Gpr107, Gpr108, Gpr137b, Gprc5c, Gpt, Gpt2, Gpx1, Gpx2, Gpx7, Grhpr, Gsap, Gss, Gstm2, Gsta4, Gstm3, Gstm4, Gstm7, Gstp3, Gstt1, Gstz1, Gtf2f1,
Gtf3a, Gucd1, Gucy1a1, Gucy1b2, Gucy2c, Guk1, Gulo, Gzma, H1f0, H2AW, H2ax, H2az1, Hacd1, Hacd2, Hacl1, Hagh, Hao1, Hao2, Harbi1, Hbb-b1, Hck, Hdac2, Hebp1, Hebp2, Heca,
Hes6, Hfe, Hgd, Hgfac, Hibadh, Hid1, Higd1a, Hikeshi, Hipk3, Hirip3, Hmgcr, Hmgcs1, Hmgn2, Hmgn3, Hmgxb4, Hmmr, Hnf4a, Hnrnpa2b1, Hnrnpa3, Hoga1, Hopx, Hpf1, Hpn, Hps1, Hscb,
Hsd11b2, Hsd17b10, Hsd17b11, Hsd17b12, Hsd17b13, Hsd17b6, Hsd17b7, Hsdl2, Hsp90ab1, Hspb1, Hspbp1, Htatip2, Hyal3, Hyi, Hyls1, Ica1, Id4, Idh2, Idi1, Ids, Ier2, Ifgga2l1, IFI211, Ifi27l2a, Ifitm2,
Ifitm3, Ifnar1, Ift122, Ift25, Ift52, Ift57, Ift81, Iftap, Igf2bp3, Igf2r, Igfals, Igfbp3, IGHM, Igll2, Igsf11, Igsf23, Igsf6, Ikbip, Il10rb, Il17b, Il18, Il1b, Il1r1, Il1r2, Il1rn,
Il2rg, Il33, Il7, Il7r, Ildr2, Impdh2, INF2Q, Inhba, Inhbc, Inhbe, Inmt, Inpp1, Inpp5k, Insig1, Insig2, Ipo4, Irak1bp1, Irf6, Irf7, Irs3, Irx1, Isg15, Islr, Isoc1, Isoc2a,
Isyna1, Itgav, Itgax, Itgb1, Itgb1bp1, Itgb2, Itgb3bp, Itpk1, Ivd, Iyd, Jak3, Jam2, Josd2, Jpt1, Junb, Kcnj15, Kcnj8, Kdelr1, Kdelr3, Khk, Kif11, Kif12, Kif3a, Kifap3, Kifc1,
KIS2, Kitlg, Klf4, Klf6, Klhdc8a, Klhl24, Klkb1, Klrg1, Kmo, Kntc1, Krt18, Krt19, Krt87, Kyat3, Kynu, L3hypdh, Lactb2, Lamb3, Lamc1, Lamc2, Laptm5, Lcmt1, Lcn2, Lcp1, Cdk1,
Ldhd, Ldlr, Lect2, Letm1, Lgals1, Lgals2, Lgals3, Lgals3bp, Lgmn, Lhfpl2, Lhpp, LILRB4A, Limch1, Lims2, Lin9, Lipc, Lmna, LOC100909491, LOC100910424, LOC100910558, LOC100911030, LOC100911506, LOC100912602, LOC102546572, LOC102548267,
LOC102549726, LOC102550606, LOC102552343, LOC102554026, LOC102555690, LOC102555928, LOC102557498, LOC134484068, LOC501038, LOC684841, Lpcat3, Lpin1, Lpl, Lrat, Lrg1, Lrp3, Lrp5, Lrrc59, Lrrfip1, Lsm4, Lsm8, Lsp1, Lss, Ltbr, Lto1,
Luc7l3, Lurap1l, Ly6g6c, Ly96, Lynx1, Lypd8l1, Lypla1, Lyrm2, Lyrm9, Lyst, Lyz2, Lztfl1, Mab21l3, Macrod1, Mad1l1, Mad2l1, Maf1, Mafk, Maged1, Maged2, Magee1, Man1b1, Manba, Maob, Map3k6,
Mapk3, Mapre2, Mat1a, Mat2a, Mbd2, Mbl1, Mboat1, Mcam, Mccc1, Mccc2, Mcee, Mcf2l, MCHM2, Mcm3, Mcm4, Mcm5, Mcm7, Mdh1, Me1, Me2, Mecom, Mecr, Melk, Mettl9, Mex3b,
Mfge8, Mfsd1, Mfsd12, Mgmt, Micu1, Mid1ip1, Mims2, Mink1, Mitd1, Mknk2, Mkrn1, Mlxipl, Mmaa, Mmd2, Mme, Mmp12, Mmp24, Mmp3, Mmut, Mocs2, Mon1b, Morf4l2, Mov10, Mpeg1, Mphosph6,
Mpzl2, Mreg, Mro, Mrpl15, Mrpl17, Mrpl24, Mrpl52, Mrpl55, Mrpl58, Mrps28, Mrps33, Mrrf, Mrto4, Msh3, Msmo1, Msn, Msrb1, Msrb3, Mst1, Mt2, Mtap, Mtch1, Mthfd1, Mthfd1l, Mthfr,
Mthfsd, Mtmr7, Mvb12a, Mvd, Mvp, Mx2, Myadm, Mybl1, Myg1, Myh10, Myl12a, Myo1c, Myo5a, Myo5b, Myo5c, Myo7b, Myof, Myorg, Naa10, Nadk2, Nagk, Nap1l1, Naprt, Napsa, Nat8,
Nat8f4, Nat8f5, Nbn, Ncapd2, Nceh1, Ncf4, Ndrg2, Ndst1, Ndufv3, Nectin2, Nectin3, Nedd4l, Negr1, Nek6, Neurl3, Nfe2, Nfkb2, Nfkbiz, Cbfb, Nipal2, Nipsnap1, Nipsnap3b, Nit2, Nkain1, Nme2,
Nmi, Nmt2, Nnmt, Nol3, Nol7, Nox4, Np4, Slc66a2, Npdc1, Npepl1, Nphp1, Nptn, Nr0b2, Nr1d2, Nr3c1, Nras, Nrbp2, Nrep, Nsdhl, Nsf, Nsun4, Nt5c3b, Ntng1, Nudt12, Nudt18,
Nudt5, Nuf2, Nus1, Nusap1, Nutf2, Nxpe2, Nxt2, Oaf, Oasl2, Odc1, Oga, Olr59, Orc3, Orc4, Orm1, Os9, Osbpl11, Osbpl3, Oscp1, Osgin1, Ost4, Otc, Otub2, Otud5, Otulinl,
P2ry14, P2ry2, Pabpc1l2a, Pabpc4, Pamr1, Pank1, Paox, Papss2, Paqr8, Paqr9, Patj, Pbk, Pbx1, Pcca, Pcdh17, Pck2, Pclaf, Pcp4l1, Pcsk9, Pdcd4, Pdcl3, Pde4dip, Pdk1, Pdk2, Pdlim7,
Pemt, Perp, Pex19, Pex5, Pf4, Pfkfb1, Pfkp, Pfn1, Pgap2, Pgghg, Pgpep1, Pgrmc2, Phgdh, Phlda3, Phtf1, Phyhd1, Pi4ka, Piezo1, Pigl, Pigx, Pik3c2g, Pink1, Pkib, Pklr, Pla1a,
Pla2g12a, Pla2g4a, Plaat5, Plau, Plbd1, Pld3, Plec, Plekha3, Plekhb1, Plgrkt, Plin2, Plin3, Plin5, Plod2, Plpp2, Pls1, Plscr1, Pltp, Plvap, Plxna2, Plxnb1, Pm20d1, Pm20d2, Pmm1, Pmm2,
Pmp22, Pmvk, Pnkd, Pnn, Pnpla3, Podxl, Pola1, Pold4, Rpa2, Polr3g, Polr3h, Pon3, Popdc2, Ppa1, Ppa2, Ppard, Pparg, Ppfibp1, Ppfibp2, Ppic, Ppif, Ppil3, Ppl, Ppm1k, Ppm1l,
Ppp1ca, Ppp1r3b, Ppp1r9b, Pprc1, Pradc1, Praf2, Prcp, Prelid2, Prkaa1, Prkab1, Prkar2a, Prkcsh, Prkg1, Prlr, Prnp, Procr, Prodh1, Prodh2, Prpf38a, Prpf38b, Prpf4b, Prr5, Prss23, PRSS43, Prss8,
Psca, Psd3, Psen1, Psma7, Psmb10, Psmb8, Psmb9, PSME2B, Psmg4, Tep1, Pter, Ptgis, Ptgs1, Pth1r, Ptk2b, Ptms, Ptpmt1, Ptpn11, Ptpn18, Ptprb, Ptprc, Ptprd, Ptprs, Ptrh1, Ptrhd1,
Pxmp2, Pxmp4, Pycard, Pygb, Pygl, Pyroxd2, Qars1, Qtman, R3hcc1l, R3hdm2, Rab1b, Rab30, Rab3d, Rab40b, Rab4a, Rabep1, Rabgap1l, Rac1, Rac2, Rad18, Rangrf, Rap1b, Rarres1, Rasl10a, Rassf4,
Rassf7, Ratnp-3b, Rb1, Rbbp8, Rbck1, Rbfa, Rbis, Rbl1, Rbp7, Rbpms, Rc3h2, Rcan1, Rcbtb2, Rcn1, Rcn2, Rdh5, Rdh7, Recql5, Reep5, Repin1, Rer1, Rexo2, Rfc2, Rfc3, Rgs10,
Rgs4, Rhbdf1, Rhbdf2, Rhob, Rhobtb1, Rhoc, Rida, Rimoc1, Rin2, Ripk3, Ripply1, Rnase4, Rnaseh2a, Rnaseh2c, Rnd1, Rnf125, Rnf141, Rnf168, Rnf39, Rnh1, Rnpc3, Robo2, Rock2, Rpl12, Rpl13a,
Rpl14, Rpl18a, Rpl19, Rpl23, Rpl23a, RPL31-PS25, Rpl6, Rplp0, Rprd1a, Rprm, Rps11, Rps3, Rps5, Rps6ka3, Rps8, Rras, RT1-CE5, Rt1-ec2, RT1-S3, Rtn4, Rtn4rl1, Rtn4rl2, S100a10, S100a11, S100a13,
S100a16, S100a4, S100a6, Sack1d, Sae1, Sanbr, Sardh, Sat2, Sc5d, Scamp4, Scamp5, Scarb2, Scd, Scly, Scn1b, Scrn1, Sdc1, Sdcbp, Sdf2l1, Sdhaf3, Sds, Sec14l2, Secisbp2l, Sectm1b, Selenbp1,
Selenoh, Selenom, Selenon, Selenow, Sema3c, Sepsecs, Serinc2, Serinc5, Serpina3m, Serpina3n, Serpina5, Serpina6, Serpinb1a, Serpind1, Sertad3, Sesn1, Setd4, Sez6, Sfpq, Sft2d2, Sgcb, Sgf29, Sgk1, Sh2d4a, Sh3bgr,
Sh3bgrl2, Sh3bgrl3, Sh3gl3, Sh3glb1, Sh3kbp1, Shcbp1, Sidt1, Sidt2, Sigmar1, Sik2, Siral2, Sirpa, Skap2, Slbp, Slc10a1, Slc12a4, Slc12a7, Slc12a9, Slc13a3, Slc13a4, Slc16a12, Slc16a6, Slc17a1, Slc17a2, Slc17a3,
Slc17a4, Slc18a1, Mtx1, Slc19a2, Slc20a2, Slc22a23, Slc22a30, Slc22a5, Slc22a7, Slc22a8, Slc23a2, Slc25a13, Slc25a21, Slc25a23, Slc25a24, Slc25a4, Slc25a44, Slc25a48, Slc29a3, Slc2a5, Slc30a10, Slc31a1, Slc35d2, Slc35e3, Slc37a4,
Slc38a3, Slc39a6, Slc39a8, Slc3a1, Slc3a2, Slc41a3, Slc43a1, Slc46a1, Slc46a3, Slc48a1, Slc4a1, Slc4a4, Slc50a1, Slc66a3, Slc6a12, Slc6a13, Slc6a9, Slc7a1, Slc8a1, Slc9a9, Slco1a1, Slco1a4, Slco1a6, Slco1b2, Slco2b1,
Smarca2, Smc2, Smim14, Smim22, Smim29, Smlr1, SMS-PS, Smtn, Smyd2, Snapc3, Snrnp25, Snrpa, Snrpa1, Snrpe, Snrpf, Snx10, Snx21, Socs2, Sod3, Sorbs3, Sord, Sox4, Spa17, Spag5, Spag9,
Sparc, Spata33, Spc24, Spc25, Spink1, Spire1, Spon2, Spp1, Spring1, Sptan1, Sptbn1, Sqle, Srd5a1, Srd5a3, Sri, Srp54a, Srrm2, Srsf1, Srsf6, Ssb, Ssx2ip, St14, St3gal5, St3gal6, St6galnac3,
Stab1, Stab2, Stac3, Stard3nl, Stard4, Stard5, Stat3, Stau2, Steap2, Steap3, Sting1, Stk24, Stra6l, Stub1, Stx8, Sub1, Sucla2, Sult1c2a, Sult1c3, Sult2a2, Sumf1, Suox, Supt20h, Sv2b, Syap1,
Taf10, Tagln2, Tamm41, Tango2, Tap2, Tapbp, Tax1bp3, Tbcel, Tbl1x, Tbxa2r, Tc2n, Tceal9, TCPM1, Tdp1, Ten1, Tent5c, Tfec, Tgm1, Tgm2, Thbd, Thoc5, Thoc6, Thop1, Thrsp, Thyn1,
Ticam1, Tifa, Tifab, Timm17a, Timp1, Tk1, Tkfc, Tlcd3a, Tlr1, Tm4sf4, Tmbim7, Tmcc3, Tmed3, Tmem106a, Tmem109, Tmem120a, Tmem123, Tmem135, Tmem147, Tmem14a, Tmem150c, TMEM167, TMEM181A, Tmem192, Tmem214,
Tmem41a, Tmem53, Tmem67, Tmem79, Tmem82, Tmem97, Tmem98, Tmprss2, Tmt1b, Tmx1, Tmx3, Tnfaip2, Tnfaip3, Tnfaip8l1, Tnfrsf11b, Tnfrsf12a, Tnfrsf21, Tnfsf13, Tom1l2, Tomm20, Tomm40l, Top2a, Topbp1, Tor1b, Tpbg,
Tpd52, Tpm3, Tpm4, TPRGL, Tra2a, Tra2b, Trip4, Trip6, Trpm4, Tsc22d1, Tspan13, Tspan2, Tspan6, Tspo, Tspyl1, Tspyl4, Tssc4, Tsx, Ttc36, Ttc8, Ttpa, Tubb4b, Tubb5, Tubb6, Tusc3,
Twf1, Txndc12, Tyms, Tyro3, Tyrobp, Uap1l1, Uba1, Ubap2, Ube2c, Ube2g2, Ube2k, Ube2l6, Ube2o, Ube2t, Ubl4a, Ubxn6, Ubxn8, Ugp2, Ugt2b34, Ulk2, Unc5cl, Unc93b1, Upb1, Upf2, Upp1,
Urad, Uroc1, Use1, Usp18, Usp46, Vapb, Vcan, Vcf2, Vim, Vipr1, Vmp1, Vnn1, Vps36, Vps37b, Vrk1, Vwa8, Vxn, Wars1, Wdr11, Wdr31, Wdtc1, Wfdc1, Wfdc21, Wsb2, Wwc3,
Xiap, Xkr8, Xpnpep2, Xpo1, Xrcc4, Xrcc5, Xtbd1, Yeats2, Yeats4, Yif1a, Ypel2, Ywhab, Ywhag, Ywhah, Ywhaq-ps1, Zan, Zbtb5, Zdhhc2, Zfp207, Zfp385a, Zfp420, Zfp422, Zfp426, Zfp704, ZFP750,
Zfp933, Zng1a, Zpr1, Zwint

Set: 24hr colchicine
